Set: CPC017 HEPG2 6H-cyclosporine-10.0
Species: Homo sapiens
Database: Enrichr library LINCS L1000 Chem Pert
Set type: genes differentially expressed after treatment with a drug or compound
Resource: https://clue.io/

Up-regulated or higher (122):
- CCL25 (C-C motif chemokine ligand 25)
- FDFT1 (farnesyl-diphosphate farnesyltransferase 1)
- ZRSR2 (zinc finger CCCH-type, RNA binding motif and serine/arginine rich 2)
- AKR1B1 (aldo-keto reductase family 1 member B)
- LAP3 (leucine aminopeptidase 3)
- CCNB1 (cyclin B1)
- C1orf35 (chromosome 1 open reading frame 35)
- APBA1 (amyloid beta precursor protein binding family A member 1)
- GLP2R (glucagon like peptide 2 receptor)
- HDAC6 (histone deacetylase 6)
- NABP1 (nucleic acid binding protein 1)
- ITGB3 (integrin subunit beta 3)
- ZNF148 (zinc finger protein 148)
- SYNGR3 (synaptogyrin 3)
- PPP2R5D (protein phosphatase 2 regulatory subunit B'delta)
- ARHGAP28 (Rho GTPase activating protein 28)
- CFH (complement factor H)
- ABHD6 (abhydrolase domain containing 6, acylglycerol lipase)
- SLC14A2 (solute carrier family 14 member 2)
- ATP2B3 (ATPase plasma membrane Ca2+ transporting 3)
- EDNRA (endothelin receptor type A)
- UNC93B1 (unc-93B1 regulator of TLR signaling)
- GPD2 (glycerol-3-phosphate dehydrogenase 2)
- ERG (ETS transcription factor ERG)
- DMWD (DM1 locus, WD repeat containing)
- ATP2C1 (ATPase secretory pathway Ca2+ transporting 1)
- PWP1 (PWP1 homolog, endonuclein)
- HCFC2 (host cell factor C2)
- AQP1 (aquaporin 1 (Colton blood group))
- UTP14A (UTP14A small subunit processome component)
- CFAP68 (cilia and flagella associated protein 68)
- EPOR (erythropoietin receptor)
- HNRNPAB (heterogeneous nuclear ribonucleoprotein A/B)
- CARMIL1 (capping protein regulator and myosin 1 linker 1)
- ZPBP (zona pellucida binding protein)
- DARS1 (aspartyl-tRNA synthetase 1)
- NOL3 (nucleolar protein 3)
- COPZ2 (coat protein complex I subunit zeta 2)
- ATP2B1 (ATPase plasma membrane Ca2+ transporting 1)
- BMP10 (bone morphogenetic protein 10)
- ZNF783 (zinc finger protein 783)
- CCR9 (C-C motif chemokine receptor 9)
- DNAJB4 (DnaJ heat shock protein family (Hsp40) member B4)
- HEMK1 (HemK methyltransferase 1, mitochondrial release factors N(5)-glutamine)
- VAPB (VAMP associated protein B and C)
- ZNHIT3 (zinc finger HIT-type containing 3)
- EN1 (engrailed homeobox 1)
- CD244 (CD244 molecule)
- ALPG (alkaline phosphatase, germ cell)
- UCP3 (uncoupling protein 3)
- CAPG (capping actin protein, gelsolin like)
- ENDOU (endonuclease, poly(U) specific)
- SH3BP5 (SH3 domain binding protein 5)
- ZP2 (zona pellucida glycoprotein 2)
- NUSAP1 (nucleolar and spindle associated protein 1)
- CAPN10 (calpain 10)
- SLC5A6 (solute carrier family 5 member 6)
- DEGS1 (delta 4-desaturase, sphingolipid 1)
- CHD8 (chromodomain helicase DNA binding protein 8)
- BAHCC1 (BAH domain and coiled-coil containing 1)
- FOXRED2 (FAD dependent oxidoreductase domain containing 2)
- ANP32A (acidic nuclear phosphoprotein 32 family member A)
- RBPJ (recombination signal binding protein for immunoglobulin kappa J region)
- C6orf47 (chromosome 6 open reading frame 47)
- HGD (homogentisate 1,2-dioxygenase)
- POLR1HASP (POLR1H antisense, pseudogene)
- FAM149B1 (family with sequence similarity 149 member B1)
- CLN5 (CLN5 lysosomal BMP synthase)
- TCF20 (transcription factor 20)
- ABCA6 (ATP binding cassette subfamily A member 6)
- ADH5 (alcohol dehydrogenase 5 (class III), chi polypeptide)
- JPT2 (Jupiter microtubule associated homolog 2)
- CYP51A1 (cytochrome P450 family 51 subfamily A member 1)
- HOXA1 (homeobox A1)
- REEP5 (receptor accessory protein 5)
- HIGD1B (HIG1 hypoxia inducible domain family member 1B)
- CYLD (CYLD lysine 63 deubiquitinase)
- GAPDH (glyceraldehyde-3-phosphate dehydrogenase)
- C1QB (complement C1q B chain)
- EPAS1 (endothelial PAS domain protein 1)
- AHCYL2 (adenosylhomocysteinase like 2)
- C5 (complement C5)
- ARIH1 (ariadne RBR E3 ubiquitin protein ligase 1)
- ALG12 (ALG12 alpha-1,6-mannosyltransferase)
- RAC2 (Rac family small GTPase 2)
- TCERG1 (transcription elongation regulator 1)
- HSD17B11 (hydroxysteroid 17-beta dehydrogenase 11)
- EIF1AX (eukaryotic translation initiation factor 1A X-linked)
- ARHGAP35 (Rho GTPase activating protein 35)
- ZNRF4 (zinc and ring finger 4)
- ADAMTS7 (ADAM metallopeptidase with thrombospondin type 1 motif 7)
- DPYSL3 (dihydropyrimidinase like 3)
- MTMR2 (myotubularin related protein 2)
- CALU (calumenin)
- CEP76 (centrosomal protein 76)
- CREB1 (cAMP responsive element binding protein 1)
- AK2 (adenylate kinase 2)
- CROCC (ciliary rootlet coiled-coil, rootletin)
- APOC1 (apolipoprotein C1)
- ATRAID (all-trans retinoic acid induced differentiation factor)
- SMNDC1 (survival motor neuron domain containing 1)
- FBXL12 (F-box and leucine rich repeat protein 12)
- BCLAF1 (BCL2 associated transcription factor 1)
- ASRGL1 (asparaginase and isoaspartyl peptidase 1)
- ATP11A (ATPase phospholipid transporting 11A)
- CLDN15 (claudin 15)
- CDC40 (cell division cycle 40)
- ABCA5 (ATP binding cassette subfamily A member 5)
- BCL11B (BCL11 transcription factor B)
- HNF4G (hepatocyte nuclear factor 4 gamma)
- PYGL (glycogen phosphorylase L)
- ERVMER34-1 (endogenous retrovirus group MER34 member 1, envelope)
- CDH3 (cadherin 3)
- UBQLN2 (ubiquilin 2)
- ZNF839 (zinc finger protein 839)
- CSNK2A1 (casein kinase 2 alpha 1)
- CEP72 (centrosomal protein 72)
- KIF5C (kinesin family member 5C)
- EFCAB11 (EF-hand calcium binding domain 11)
- ADCY2 (adenylate cyclase 2)
- LLPH (LLP homolog, long-term synaptic facilitation factor)
- RBM15B (RNA binding motif protein 15B)

Down-regulated or lower (46):
- AGGF1 (angiogenic factor with G-patch and FHA domains 1)
- AGK (acylglycerol kinase)
- ALDOA (aldolase, fructose-bisphosphate A)
- ANPEP (alanyl aminopeptidase, membrane)
- APC2 (APC regulator of Wnt signaling pathway 2)
- ARID1A (AT-rich interaction domain 1A)
- ASB1 (ankyrin repeat and SOCS box containing 1)
- ATF4 (activating transcription factor 4)
- ATP6V0E1 (ATPase H+ transporting V0 subunit e1)
- CASK (calcium/calmodulin dependent serine protein kinase)
- CCL22 (C-C motif chemokine ligand 22)
- CCNC (cyclin C)
- CDH6 (cadherin 6)
- CEP135 (centrosomal protein 135)
- CHST3 (carbohydrate sulfotransferase 3)
- CLCNKB (chloride voltage-gated channel Kb)
- CLEC1B (C-type lectin domain family 1 member B)
- CLN3 (CLN3 lysosomal/endosomal transmembrane protein, battenin)
- CPSF7 (cleavage and polyadenylation specific factor 7)
- CRYBB1 (crystallin beta B1)
- CTTN (cortactin)
- DAG1 (dystroglycan 1)
- DAXX (death domain associated protein)
- DCTN5 (dynactin subunit 5)
- DHRS2 (dehydrogenase/reductase 2)
- DLK2 (delta like non-canonical Notch ligand 2)
- DNAH3 (dynein axonemal heavy chain 3)
- DOCK6 (dedicator of cytokinesis 6)
- EHBP1 (EH domain binding protein 1)
- EPRS1 (glutamyl-prolyl-tRNA synthetase 1)
- FLJ11292
- GALNT10 (polypeptide N-acetylgalactosaminyltransferase 10)
- GATA3 (GATA binding protein 3)
- GINS2 (GINS complex subunit 2)
- HROB (homologous recombination factor with OB-fold)
- ICAM3 (intercellular adhesion molecule 3)
- KLHL22 (kelch like family member 22)
- MAPK13 (mitogen-activated protein kinase 13)
- NRP1 (neuropilin 1)
- OXCT1 (3-oxoacid CoA-transferase 1)
- PDE4DIP (phosphodiesterase 4D interacting protein)
- PIK3R4 (phosphoinositide-3-kinase regulatory subunit 4)
- SLCO5A1 (solute carrier organic anion transporter family member 5A1)
- TIMM17B (translocase of inner mitochondrial membrane 17B)
- WASHC3 (WASH complex subunit 3)
- ZNF10 (zinc finger protein 10)
